# ERK5-IN-2_SW1417

Organism: Homo sapiens
Source: Harmonizome dataset Tahoe Therapeutics Tahoe 100M Perturbation Atlas
Set type: drug perturbation
Association: gene-drug perturbation associations by differential expression of gene following drug perturbation
Measurement: gene expression by RNA-seq

ERK5-IN-2 perturbation in SW1417 cell line (Tahoe Therapeutics)

Increased expression (100):
- FTH1 (ferritin heavy chain 1)
- FTL (ferritin light chain)
- HSP90AB1 (heat shock protein 90 alpha family class B member 1)
- PPP1R15A (protein phosphatase 1 regulatory subunit 15A)
- HSP90AA1 (heat shock protein 90 alpha family class A member 1)
- EEF2 (eukaryotic translation elongation factor 2)
- CEMIP (cell migration inducing hyaluronidase 1)
- RPS3 (ribosomal protein S3)
- HSP90B1 (heat shock protein 90 beta family member 1)
- PCBP2 (poly(rC) binding protein 2)
- FLNA (filamin A)
- RPS12 (ribosomal protein S12)
- GOLGA4 (golgin A4)
- DSPP (dentin sialophosphoprotein)
- EEF1G (eukaryotic translation elongation factor 1 gamma)
- NEBL (nebulette)
- AKAP13 (A-kinase anchoring protein 13)
- ASPH (aspartate beta-hydroxylase)
- DIAPH1 (diaphanous related formin 1)
- RPLP2 (ribosomal protein lateral stalk subunit P2)
- MYL6 (myosin light chain 6)
- HIVEP2 (HIVEP zinc finger 2)
- KMT2E (lysine methyltransferase 2E (inactive))
- APLP2 (amyloid beta precursor like protein 2)
- LUC7L3 (LUC7 like 3 pre-mRNA splicing factor)
- RPL18 (ribosomal protein L18)
- SYNE2 (spectrin repeat containing nuclear envelope protein 2)
- FAT1 (FAT atypical cadherin 1)
- SLC2A1 (solute carrier family 2 member 1)
- FOSB (FosB proto-oncogene, AP-1 transcription factor subunit)
- SRRM2 (serine/arginine repetitive matrix 2)
- BRD2 (bromodomain containing 2)
- LOC102724023 (glutamine amidotransferase class 1 domain containing 3B)
- EIF4G1 (eukaryotic translation initiation factor 4 gamma 1)
- YAP1 (Yes1 associated transcriptional regulator)
- NPM1 (nucleophosmin 1)
- DNAJC5 (DnaJ heat shock protein family (Hsp40) member C5)
- NEDD4L (NEDD4 like E3 ubiquitin protein ligase)
- NKD1 (NKD inhibitor of Wnt signaling pathway 1)
- MGAT5 (alpha-1,6-mannosylglycoprotein 6-beta-N-acetylglucosaminyltransferase)
- VEGFA (vascular endothelial growth factor A)
- HNRNPA1 (heterogeneous nuclear ribonucleoprotein A1)
- HUWE1 (HECT, UBA and WWE domain containing E3 ubiquitin protein ligase 1)
- AKAP9 (A-kinase anchoring protein 9)
- RPL13A (ribosomal protein L13a)
- TXNRD1 (thioredoxin reductase 1)
- KRT18 (keratin 18)
- CTNNB1 (catenin beta 1)
- KTN1 (kinectin 1)
- RPS19 (ribosomal protein S19)
- PMEPA1 (prostate transmembrane protein, androgen induced 1)
- IQGAP1 (IQ motif containing GTPase activating protein 1)
- NAV2 (neuron navigator 2)
- MACF1 (microtubule actin crosslinking factor 1)
- CALR (calreticulin)
- EIF3A (eukaryotic translation initiation factor 3 subunit A)
- TPM3 (tropomyosin 3)
- PNN (pinin, desmosome associated protein)
- PSMA7 (proteasome 20S subunit alpha 7)
- RPL21 (ribosomal protein L21)
- TRA2B (transformer 2 beta homolog)
- MKI67 (marker of proliferation Ki-67)
- CCNL1 (cyclin L1)
- RPS6 (ribosomal protein S6)
- TSC22D2 (TSC22 domain family member 2)
- ZNF292 (zinc finger protein 292)
- MED15 (mediator complex subunit 15)
- NFKBIA (NFKB inhibitor alpha)
- TMF1 (TATA element modulatory factor 1)
- RPL12 (ribosomal protein L12)
- RTN4 (reticulon 4)
- LENG8 (leukocyte receptor cluster member 8)
- DPY19L1 (dpy-19 like C-mannosyltransferase 1)
- NRP1 (neuropilin 1)
- HSPA8 (heat shock protein family A (Hsp70) member 8)
- APP (amyloid beta precursor protein)
- CLDN4 (claudin 4)
- LMTK2 (lemur tail kinase 2)
- MYH9 (myosin heavy chain 9)
- GSTP1 (glutathione S-transferase pi 1)
- ITGA6 (integrin subunit alpha 6)
- KLF10 (KLF transcription factor 10)
- RPL37A (ribosomal protein L37a)
- CENPF (centromere protein F)
- SON (SON DNA and RNA binding protein)
- ADM (adrenomedullin)
- SPTBN1 (spectrin beta, non-erythrocytic 1)
- RPS18 (ribosomal protein S18)
- ANKRD12 (ankyrin repeat domain 12)
- RPS17 (ribosomal protein S17)
- SHB (SH2 domain containing adaptor protein B)
- L1CAM (L1 cell adhesion molecule)
- CPLX2 (complexin 2)
- ADAM19 (ADAM metallopeptidase domain 19)
- SET (SET nuclear proto-oncogene)
- GFPT1 (glutamine--fructose-6-phosphate transaminase 1)
- OSBPL8 (oxysterol binding protein like 8)
- PRRC2C (proline rich coiled-coil 2C)
- MYO10 (myosin X)
- HNRNPR (heterogeneous nuclear ribonucleoprotein R)

Decreased expression (100):
PTMA, MAML2, VCL, PTPRN2, BCL2L1, NFAT5, AHNAK, EPCAM, SLC20A2, YWHAZ, ARFGEF2, GPRC5A, AGAP1, GAPDH, RPS24, CCND1, ABTB2, SMURF2, TNFRSF21, TAS2R14, HSPA5, TMEM123, CUX1, ARL6IP1, EHBP1,
SERINC5, IFRD1, NFIA, LARP4B, H1-0, NCOA3, PATJ, GNAS, ROCK2, SLC5A3, CD2AP, RAD21, SDC4, STAU1, MYO1E, SQSTM1, CBFA2T2, SENP5, RALY, SMAD2, DLG1, CANX, PERP, KLF5, CTNNA1,
NR6A1, IER3, RPS21, ZNF217, ZMYND8, GNB1, OGA, KDM3A, SCD, TPT1, ACTN4, ACTG1, NT5C2, PLSCR1, PRELID2, PCBP3, ZCCHC7, PRPF6, RAB1A, OSBPL3, INTS6, KPNB1, PPP6R3, ZBTB20, BZW1,
RAB10, NUFIP2, BMPR2, S100A6, ANKHD1, CBL, UBAP2, FRAS1, CD55, GPATCH8, OXSR1, RPL35A, LLGL2, LOC112694756, COTL1, SERPINE2, SAV1, ARHGAP5, SLC2A3, RPL39, KCMF1, MED13L, PARD6B, KRT8, IRF2BP2
